CPC006 HA1E 24H-niclosamide-10.0
Homo sapiens, Enrichr library LINCS L1000 Chem Pert

Set type: genes differentially expressed after treatment with a drug or compound
Resource: https://clue.io/

Up-regulated or higher (189):
AAMDC, AARS1, ACTL7A, ADAM23, ADAMTS7, ADCYAP1, ADH5, AGGF1, AKR1C2, ALDH3A2, ALG12, ALG8, ALX3, ANP32A, APEH, APOE, AQP1, ARHGAP33, ARHGAP35, ASRGL1, ATP5F1D, ATXN10, BCKDK, BCL2L10, BHLHE40,
BTF3P11, C2CD5, C5, CA4, CABP5, CACNB2, CAMSAP2, CAPG, CARMIL1, CAV2, CAV3, CCDC144A, CCL25, CCNA2, CCR9, CD44, CDH3, CDHR1, CDK4, CELSR3, CEP76, CGGBP1, CHMP4A, CLIP1, CNTNAP2,
COL1A1, COPS7A, CPA4, CPD, CPLX2, CPNE6, CPOX, CSHL1, CT62, CTF1, DAPK1, DCAF10, DDX18, DDX31, DICER1, DIP2C, DLEC1, DNAH7, DNMT3L, DPM2, DPYSL3, DTL, DYNC2LI1, EDA, EDEM2,
EHD2, EMC7, EN1, ENDOU, EPS8, ERG, ERLIN1, FBXO11, FBXO9, FCGR2A, FSCN1, FUS, GNAT1, GPATCH1, GRM7, GTF2H2B, GUF1, GYS1, HDAC6, HECW1, HFE, HIGD1B, HIGD2A, HNF4G, HOMER2,
HSD17B11, HSP90B1, HSPH1, IDUA, IGHM, IGLV6-57, INF2, INVS, ITGA10, ITGA2B, ITGA7, ITGB3, ITPR2, JAK1, JUN, KAZALD1, KDM4B, KLHL26, KRT4, LAP3, LIMK1, LMO4, LOC145678, MAPRE3, MELK,
MLEC, MPC2, NFATC3, NOSIP, NOTCH1, NPBWR2, NR0B1, NR0B2, NR2F6, NREP, NRG1, OXSR1, PCNA, PDE3B, PHKB, PLS1, PMP22, PMPCA, PNLIPRP2, POU5F1P4, PPP1CA, PPP2R2D, PRAMEF11, PROM1, PRPH,
PSMB5, PTGES, PTK2B, RANBP9, RARB, RASGRP2, RBM15B, RNF34, RNF39, RPAIN, RPL28, RUSF1, SMC1A, SNCA, SOD2, ST3GAL6, SULT1E1, SUSD4, SYK, SYNRG, TANK, TAPBPL, TAX1BP1, TBC1D1, TCP11L1,
TG, THAP11, TJAP1, TMEM156, TRIM13, UBE2C, UNC93B1, UTP25, WNT6, ZNF821, ZNF83, ZSCAN32, ZWILCH, ZWINT

Down-regulated or lower (227):
EPCAM, AP3D1, XBP1, HLF, NUP133, FGFR3, CXCR3, ERAL1, CSPG5, INSIG1, ASPH, ASB8, APIP, CLTCL1, FN1, CNTLN, CAPN3, ARL3, DSCR4, CTNND1, CTDP1, ETV5, COPZ1, TP53BP1, TM9SF3,
KNOP1, DAXX, ACSBG1, CLEC7A, GAPDH, CHST3, BABAM2, RALB, H2BC9, COX5A, CSGALNACT2, ACTR5, ADGRB3, OXCT1, RFNG, GOLPH3, DEGS1, DRAM1, DFFB, PLA2G15, POP4, CPS1, CABP1, ASIC2, EPS8L2,
BTN3A1, SNHG20, MAPKAPK2, ADCY3, PTPN21, CD7, ZNF79, SNX6, PTPRC, GUCY1A2, ESRRA, ABCG1, COIL, CDSN, ANKRD2, EXT2, ADSS2, COCH, DLK2, ADCY1, CTDSP1, DNAJC1, DDX3X, ASS1, ARNT,
HAUS7, YWHAH-AS1, HBB, CEP135, DKC1, WASF3, H2BC5, AKTIP, POLG2, COPE, SLC2A6, APC2, GALE, HAX1, IDH3G, DYNLL1, NFATC4, TRIM2, CDKL5, ALG6, GUK1, SLC75A1, ATP2C1, HLTF, SATB1,
HMGCS1, CYTL1, ALAD, KIFBP, EIF3M, ASB1, API5, CALR, GFI1B, PIGB, ADRB2, EGFR, CFLAR, FLAD1, ME2, STAT5B, CDC42BPA, C22orf31, GGA1, ACOX1, EXOC2, HEBP1, HAND2, CAPZA2, BBLN,
DLG4, AKT1, GORASP2, CHL1, NCK2, ADCY2, CMAHP, CCNC, CHRNA4, CAMLG, CALML5, ANXA11, GM2A, HROB, ANXA10, C11orf71, NUS1P3, CMKLR1, ATP8B2, ANGEL2, CHML, CCDC59, RTL10, FGF2, EPHA3,
RPN1, PRCP, ATP5MJ, GNAI3, HFE, ST3GAL5, FLJ11292, ENPP1, RAB27A, RECK, DENND4B, CDC16, CASQ2, BAHD1, ZC2HC1C, TMCO1, ABCC3, RETREG2, DHRS9, COPZ2, CCDC81, LBR, TMEM109, ARHGEF2, CRYZ,
SMC4, FGFR1, GTF2A1, NPR2, CD84, DOT1L, ATP8B4, CDC14B, RALA, CREBBP, CYP1A1, ELOC, ARL1, NIBAN1, BIRC7, GABRG2, TSPAN3, DCAF8, GRN, C14orf93, EDDM3B, APPBP2, HAGH, ATP6V1D, LSR,
BCLAF1, GTF2H5, CADM4, MFNG, CCL18, CTAG2, CNIH1, RBM48, CLUL1, OGFRL1, CD55, CDC25A, GTF2E2, SLITRK2, EPHB1, NGRN, CMA1, CAPRIN2, DNPH1, ADAM17, DUSP22, LYRM1, KRT19P2, CDKN2D, PLEKHJ1,
BGN, CBLB
